BRD-A18411371_2-[(chloroacetyl)(3-chlorophenyl)amino]-N-cyclohexyl-2-(4-methoxyphenyl)acetamide_HA1E_6.0_h_10.0_um
Homo sapiens, Harmonizome dataset LINCS L1000 CMAP Signatures of Differentially Expressed Genes for Small Molecules

Set type: small molecule perturbation
Association: gene-small molecule associations by differential expression of gene following small molecule perturbation
Measurement: gene expression by L1000 assay

Increased expression (60):
1060P11.3, ATF3, BAG3, BGN, BNIP3, CDKN1A, CEBPB, CELF2, CHI3L1, CLEC2B, COXFA4L2, CXCL8, DDIT3, DDIT4, DENND1B, DEPP1, DNAJB1, GAB2, HILPDA, HMOX1, HSD17B11, HSPA1A, HSPA6, HSPH1, IL17RB,
INSIG1, ISOC1, JUND, KDM3A, MAP1LC3B, MAPRE2, MBP, MEF2C, MMP1, MMP12, MXI1, NDRG1, NEAT1, NEDD4L, NUPR1, OSBPL1A, P4HA1, PEG3, PELI1, PRELP, RCBTB2, RGCC, RIOK3, RNASE1, RNMT,
SCD, SLC2A3, SQSTM1, STC1, STS, TCEAL2, TSPAN8, VEGFA, XIST, ZNF586

Decreased expression (78):
- TBC1D16 (TBC1 domain family member 16)
- CACNA1D (calcium voltage-gated channel subunit alpha1 D)
- HOXA5 (homeobox A5)
- SPRR1A (small proline rich protein 1A)
- TNC (tenascin C)
- SLC25A14 (solute carrier family 25 member 14)
- LASP1 (LIM and SH3 protein 1)
- HMGA2 (high mobility group AT-hook 2)
- SUB1 (SUB1 regulator of transcription)
- SLC1A1 (solute carrier family 1 member 1)
- CXCL14 (C-X-C motif chemokine ligand 14)
- SLC11A2 (solute carrier family 11 member 2)
- KANK2 (KN motif and ankyrin repeat domains 2)
- GRIA2 (glutamate ionotropic receptor AMPA type subunit 2)
- SERPINB3 (serpin family B member 3)
- KRT6A (keratin 6A)
- MET (MET proto-oncogene, receptor tyrosine kinase)
- KLHL9 (kelch like family member 9)
- DUSP14 (dual specificity phosphatase 14)
- SERPINE2 (serpin family E member 2)
- ALDH1A3 (aldehyde dehydrogenase 1 family member A3)
- POLE2 (DNA polymerase epsilon 2, accessory subunit)
- F3 (coagulation factor III, tissue factor)
- SFN (stratifin)
- RAB5C (RAB5C, member RAS oncogene family)
- HOXB6 (homeobox B6)
- ATF1 (activating transcription factor 1)
- JADE2 (jade family PHD finger 2)
- HOXA10 (homeobox A10)
- POP4 (POP4 ribonuclease P/MRP subunit)
- F13A1 (coagulation factor XIII A chain)
- KRT10 (keratin 10)
- UPK1B (uroplakin 1B)
- KIF20A (kinesin family member 20A)
- OXTR (oxytocin receptor)
- CBR3 (carbonyl reductase 3)
- BAG5 (BAG cochaperone 5)
- GAS2L1 (growth arrest specific 2 like 1)
- SERPINB9 (serpin family B member 9)
- S100A2 (S100 calcium binding protein A2)
- UBR7 (ubiquitin protein ligase E3 component n-recognin 7)
- AQP3 (aquaporin 3 (Gill blood group))
- TNFRSF11B (TNF receptor superfamily member 11b)
- NPY1R (neuropeptide Y receptor Y1)
- B3GNT1
- SPRR1B (small proline rich protein 1B)
- HMG20B (high mobility group 20B)
- MYCBP (MYC binding protein)
- PDZK1 (PDZ domain containing 1)
- ZBTB18 (zinc finger and BTB domain containing 18)
- CCR7 (C-C motif chemokine receptor 7)
- MGAT2 (alpha-1,6-mannosyl-glycoprotein 2-beta-N-acetylglucosaminyltransferase)
- DKK1 (dickkopf Wnt signaling pathway inhibitor 1)
- CDC20 (cell division cycle 20)
- IMP3 (IMP U3 small nucleolar ribonucleoprotein 3)
- PCGF2 (polycomb group ring finger 2)
- GATA3 (GATA binding protein 3)
- PIP4K2B (phosphatidylinositol-5-phosphate 4-kinase type 2 beta)
- ECI2 (enoyl-CoA delta isomerase 2)
- FZD7 (frizzled class receptor 7)
- GPC4 (glypican 4)
- TNFSF10 (TNF superfamily member 10)
- KANK1 (KN motif and ankyrin repeat domains 1)
- ADCY9 (adenylate cyclase 9)
- CCNA2 (cyclin A2)
- GALNT7 (polypeptide N-acetylgalactosaminyltransferase 7)
- NTS (neurotensin)
- RANBP6 (RAN binding protein 6)
- HOXB7 (homeobox B7)
- SACS (sacsin molecular chaperone)
- VCAN (versican)
- ALCAM (activated leukocyte cell adhesion molecule)
- FAS (Fas cell surface death receptor)
- MTCL1 (microtubule crosslinking factor 1)
- SFRP1 (secreted frizzled related protein 1)
- PAIP1 (poly(A) binding protein interacting protein 1)
- RRAGA (Ras related GTP binding A)
- PTCH1 (patched 1)
